MBD3 KD MOUSE GSE31008 CREEDSID GENE 1325 DOWN
Mus musculus (genes given as human orthologs), ChEA3 benchmark signatures

Content: genes that go down after a single transcription factor is knocked out, knocked down or overexpressed (GEO study)

Genes (159):
WNT10A, SFT2D1, SPACA5, PLPPR2, CPOX, FEV, INSC, HAGHL, WDR17, RPRM, CCL3, ARL4A, ATP6V1E2, RBBP8NL, SP5, HLF, ZFP14, AASS, ADAM3A, HTR5A, CDK5R2, MBD3, ACTC1, ANGPTL6, SP110,
TPO, APOA4, FBXO3, FBXO17, MYC, CFAP144P1, FCER1A, PLCXD1, GUCA1A, CCND2, MPP2, CLEC10A, PTN, EPHX2, SKOR1, DIRAS1, TMEM210, ACP4, PDLIM3, SMCO4, ANKLE1, CALCA, ANKRD55, PDC, IFNA5,
MRC1, UBE2U, DHH, FOXD3, CASP12, TRIM36, CBX8, KLK4, RGS18, SFRP4, ST6GALNAC3, MTRR, MAGEH1, DYNC1I1, CRIP3, CHRNB2, SLC39A2, SPRR2E, DEFA1, PPP1R27, RND3, TM4SF4, MAEL, SHISAL2B, GBX2,
CYP2S1, LHFPL5, DEFA6, MID1IP1, BAHCC1, NPR1, COX8C, GADD45G, MRGBP, IFITM3, HHIPL2, LYRM4, AVEN, CD300E, PRDM6, ARG2, ELDR, WDSUB1, SPIC, PDE1B, PTCHD1, PCCA, TAL1, LEF1, MYH4,
DPEP3, SMG8, DKK2, KRTAP5-4, PITX2, IGLON5, ACCSL, KRTAP4-4, ADRA1D, CDKN3, HCK, SHPRH, NKX1-1, SLC11A1, SP8, ZNRF4, CHST7, SAMD12, SPTA1, CFHR1, NUDT17, AXIN2, DNAJB14, AASDH, TMEM106C,
ECEL1, ELAVL4, ACOT1, LGALS4, FOXL2, CD84, DLL1, NEUROD1, BCL11A, PENK, SLC25A27, CERCAM, BPIFA1, HOXC5, DEFA4, TRIM61, FOXD1, AGA, SALL2, SLC15A1, RWDD3, PCDHB7, WT1, PRMT8, PNLIPRP1,
SIX1, PDZRN3, VAX2, CCNO, C1RL, FZD4, CTXN3, GJA1, ALPG
